Gene list: Daidzein
Species: Homo sapiens
Database: Enrichr library LINCS L1000 Chem Pert Consensus Sigs
Set type: genes differentially expressed after treatment with a drug or compound
Resource: https://maayanlab.cloud/sigcom-lincs/#/Download

Up-regulated or higher (247):
PBX3, MMP3, GATA3, OLFM1, HOXC10, RNF128, MET, ADD3, GALNT10, CD320, AMIGO2, SAMSN1, MAOB, PTP4A2, SCAND1, ARL3, FTH1, GFOD1, HOXA10, TG, ACOT9, BGN, AURKB, ESR1, AZGP1,
MT1HL1, DLK1, STEAP3, SRI, POLR2I, HEPH, MARCKSL1, AHCY, TUBA4A, IGFBP5, CEP55, ARHGDIB, CCN1, GALNT6, KIF18B, CPS1, TSNAX, LEFTY1, FAHD2A, ANXA3, FTO, MAGEA6, SDC4, LY75, BRCA1,
MUC5AC, PBX1, SESN1, PPIH, SOX9, WNT5A, SCNN1A, UBE2C, EIF4EBP2, MT1M, NEBL, CCNF, NPTXR, FBXL12, LAGE3, GTSE1, BIK, APOO, MT1G, RBM34, UST, CXCL14, MMP12, TSFM, CLC,
FGFR3, NLRP2, EFHC1, GSTP1, PNPLA4, TAX1BP3, SERPINA1, SIRT3, RAP1GAP2, SHTN1, MT1F, SLC12A2, HELLS, TNS3, CTSV, NDUFB8, NQO1, AREG, CD44, CPNE1, CETN2, INSR, VAMP1, HEY1, KCNMB4,
SCG5, MXRA5, UCP2, PVALB, PLS3, AQP1, RASIP1, GRAMD1C, FBLN5, NLGN4X, AGA, SORD, ATG3, PADI2, PTGS2, JADE3, THY1, TSPAN13, CAV1, MAP7, PPA1, ACOT13, PRPS2, GABRP, MT1E,
NUDCD3, MCUR1, APLNR, POLA1, ITM2A, DTL, ERLIN2, RAB13, FBP1, CD40, CSRP1, ID1, PLEKHB1, TMEM106C, PLLP, HOXC6, ALB, FOXO1, RAB20, HDAC1, MAGEA3, NNMT, SAT1, PLK1, ATP6AP2,
MT1X, ADIRF, HSPA2, MMP1, MICB, DSCC1, DNAJA3, IL17RB, MYB, GINS2, CITED2, NDC80, EPCAM, CDC20, NEK2, ENOPH1, RAPGEF5, AKR7A3, FRAT1, CHI3L2, TM6SF1, MRPS31, CGA, RAB11FIP1, DNAJC12,
GAL, LCMT1, PTPRN2, GREM1, PLAAT4, TM9SF3, CEACAM5, CXCL13, WEE1, NTRK2, MTUS1, TM4SF4, ELF1, TOB1, NPY1R, CCDC28A, PHF20, CHMP4A, NINJ2, GUSB, KIF11, CSF2RB, SLC22A4, VWF, PLAAT3,
GATM, MT1H, UBR7, TGDS, TBC1D4, PCDH17, BCAS1, COX15, ARL6IP1, EIF2S3, GRP, DNALI1, KCNJ16, ICA1, TFF3, TSPAN5, ALG5, GPR37, SYBU, BDH2, CBR3, ACSL5, ZBTB16, HAL, EFHD1,
SSBP2, OIP5, LSM5, TMT1A, SELENOP, AKR7A2, TMEM63A, HCCS, TOX, FGFR2, TST, CDK1, CHI3L1, BHLHE41, PRIM1, PEX5, UROS, SLC25A15, ENPP1, PER2, GTPBP8, MYBL1

Down-regulated or lower (245):
ABCB1 ACAT2 ADAM10 ADAMTS1 ADGRG2 ADGRL2 AHNAK AKR1B10 ALDH1A2 ALDH1A3 AMD1 ANKRD28 AP1S2 APPL2 AQP3 ARG2 ARL6IP5 ARMCX1 ASRGL1 ATP2B1 ATP2B4 ATP8B4 BAG2 BCAT1 BCL3
BTG1 CALML3 CAP2 CAPN2 CAPRIN1 CASD1 CASP2 CAST CCR2 CDH2 CDH6 CDK2AP1 CEACAM1 CEBPD CEBPG CEMIP CERS6 CHD9 CHRDL1 CKAP4 CKB CLCA4 CLGN CLIC5 COCH
COL4A5 COXFA4L2 CRABP2 CREB1 CRY1 CSTA CYP11A1 CYP1B1 DNAJC7 DSP DUSP4 DUSP5 EDEM1 EIF1AY EMP1 EMX2 ENO2 EPHA3 EXT1 EYA1 FABP5 FADS2 FAM3C FBN2 FGF9
FGFBP1 FHL1 FKBP11 FLRT3 FNDC3B FOSL2 FPGS GALNT14 GATA6 GLS GNAI3 GSAP GSTA4 GULP1 HACD1 HLA-DQB1 HMGCS1 HOOK2 IDH1 IER3 IFI16 IFT57 ISG20 ITGA4 ITGAM
KCTD12 KCTD5 KDELR3 KDM5D KIF5C KLK11 KLK2 KLK3 KRT13 KRT14 KRT20 KRT6A LAMP5 LGALS1 LIMD1 LMO4 LPIN1 LPXN LRRN3 LSS LXN LY6D LYST LZTS3 MAN1A1
MAP3K2 MAPKAPK2 MARCKS MBOAT7 MED1 MEF2C MEIS2 MMP14 MPZL2 MSMB MX2 NCAM1 NEK7 NPEPPS NPY NRIP1 NRP1 NT5DC2 PAGE4 PANK3 PARD3 PCP4 PDE3B PDZRN3 PEG10
PENK PFKP PHKA1 PKM PLA2G2A PLAT PLCB1 PLOD2 PLXNA2 PNMA2 POLR3D PPP2R3C PPP3CA PRAME PRF1 PRKCA PRMT1 PRNP PRUNE2 PTGIS PTN PTPRG PUM2 RAB4A RAB5C
RAD23B RARRES1 RBMS1 RCN1 REXO2 RGS4 RNF144A RNH1 RPS4Y1 RPS6KA3 S100A10 S100A2 S100A9 SACS SCGB1A1 SERINC5 SERPINB2 SERPINF1 SETBP1 SETD5 SFN SIAH2 SINHCAF SIX2 SLC26A2
SLC44A4 SLC47A1 SLC4A4 SLIT2 SMC6 SNTB1 SOS1 SPATS2L SPON1 SPON2 SPRR1A SPRR1B SRC STEAP1 STUB1 SVIL TENM4 TGFBR3 THSD7A TLK2 TMED9 TMEM100 TMEM43 TMEM45A TMPRSS2
TPM4 TRIM29 TRIM44 TYR UBE2E1 UBE2E3 UPK3B UQCRFS1 USP18 VLDLR WASF3 WASHC4 WDR6 XAF1 XPO7 YBX3 ZEB2 ZMYND11 ZNF512B ZNF91
